Organism: Homo sapiens
Source: Harmonizome dataset Carcinogenome Chemical Perturbation Carcinogenicity Signatures
Set type: small molecule perturbation
Association: gene-small molecule perturbation associations by differential expression of gene following small molecule perturbation
Measurement: gene expression by L1000 assay

Increased expression (1000):
TRIM13, CDPF1, CAPN1, H2BC21, P4HTM, EDN1, MUC1, IL1B, PIK3CA, PRSS23, UBE2L6, WDR7, FMNL3, VTCN1, ICAM5, PFKM, APOBR, CCDC92, RPL39L, LOXL1, TMEM40, PTPRN, AK5, RTL8A, PRDM12,
GHRH, KRT32, DUSP4, MAMLD1, KLK5, MMP2, SPINT1, LDHB, LRRC49, FUT1, DENND2D, TAGLN3, INPP4B, CDK5, IGFBP3, SCPEP1, RLN2, TSC22D3, CD9, FAM90A1, SARM1, ARL4C, LDOC1, ADAM8, MSRA,
CLDN7, WNT7A, PRKX, LARP6, EMILIN2, SLC4A3, NCF2, NEK11, KLK8, PPOX, PDE6B, SUPV3L1, GHR, HHLA1, DYRK3, FFAR3, CEP15, DOC2B, RPS6KA6, SARS1, ITGA5, DNAJC17, RUNDC3A, TUBA4A, HOXB1,
FLNC, CHAC1, CAV1, VENTX, DAGLA, AMIGO2, H2BC12, PLP2, FGF5, CAMK1D, THBS3, PRSS16, EID1, SQOR, CYB5R1, PTN, TUBB6, ZDHHC13, CSDC2, IRF6, ZNF415, NRGN, DHRS9, IL25, LOC122526780,
TNNT1, DNAI4, EGR4, CAMSAP2, PAX1, RAB36, DGKB, NALF1, PMVK, LIN37, GPR15, PARM1, ZNF250, DNM1, ZBED2, ZNF804A, TIMP1, ARHGAP22, GPC1, TPBG, TFPI2, FRMPD4, SERPINE1, FOS, SCG5,
CDCP1, CELA2B, FSD1, JCAD, DRD2, PNMA8A, THEMIS2, RHBDF1, CACNB3, ARMCX5-GPRASP2, THSD4, ELMO3, GPRC5D, PRKCE, KIF26B, HDAC9, RASL10A, SLC7A4, RGS14, NXPH3, ZFPM2, TAS2R1, PRSS22, GFRA4, IQSEC2,
SUSD4, IER5, TMPRSS6, ARHGEF4, NECAB2, ATOH1, KCNC4, ZNF467, GPRIN1, NME7, CRYBA2, BAMBI, SERPINB2, FABP6, OR10H3, GPR153, CSNK1E, APOL5, EPS8L1, GPR75, ANGPTL2, PIK3R5, NXPH4, RASAL1, CHST4,
TMEM158, SRI, PEA15, IL1A, DKK3, CXCR4, ST6GALNAC5, KIAA0319, A4GNT, SCN3A, INSL5, CRYBA4, GP9, PNLIPRP1, EHF, NT5E, PEX6, ADCYAP1R1, FJX1, MLF1, CHD9NB, GPR132, VEGFC, TRAPPC14, COL6A3,
AP4M1, TP73, PTK2B, INPP1, CHRM5, SLCO3A1, FHL2, PRRG2, NOL3, GJA1, KISS1, GFOD2, VASP, TNFAIP8L2-SCNM1, DNALI1, ELF3, CAB39L, CLIP3, NR5A1, SIGLEC9, OGFRL1, NCS1, PTGS1, FPR3, CLDN8,
CALHM2, GUCY2D, NTSR2, PPP1R13B, IPO13, ZNHIT2, KCNA1, UCP1, GJB5, LCN2, CA7, FBXL18, PCLO, SMARCD3, CACNG3, TNFRSF6B, CYP17A1, B3GNT4, KRT5, MEAK7, ZNF215, SMIM40, PCDHGA9, PF4, PGBD5,
PIK3IP1, EGF, KCTD12, NACAD, LY6G6F-LY6G6D, CYB5R2, TSPAN12, PRSS50, RARG, EPHB1, CRABP2, GNG11, KATNIP, ALOX5, PRCC, ADRA2B, ENTREP2, TUFT1, RHBDL1, LRRC42, IL36R, ARHGAP8, PRKCG, RTN2, BDKRB1,
OVOL2, TRIP6, KLK1, TRIM45, PRR15L, DSE, CYRIA, HSF1, MMP23B, SLC22A14, PDZD7, IAPP, PILRA, PSENEN, SLC2A4, ABHD8, TRNAU1AP, CTAG2, ABCC8, SERPINI2, GMPR, TRPM2, GUCY1B1, E2F2, SLFN12,
WNT6, CACNA1C, STX4, S100A6, PAMR1, MILR1, SSTR4, HOOK3, RAB25, KRTAP5-3, FCGR2B, H2BC3, CALY, RBPJL, VWA5A, PRKAR2B, SHARPIN, SEPTIN5, IL12RB1, RUFY1, IFT140, DPF1, HPCAL4, EMP1, ARC,
PLAU, KCNE1, GIPR, MLLT11, ARHGEF9, CRYBG2, PITX3, CDC50B, TM6SF1, ZSCAN9, RAC2, CHRNA6, FUT3, TSNAXIP1, CXCL2, PLA2G4A, OAZ2, BZW2, TMEM265, OVOL3, PSORS1C1, ARMCX1, TRHDE, IFT27, TTLL7,
OR10J1, ASIC2, LAMB3, PLEK2, CAPN11, CABP1, ADGRB2, DUSP28, FOLR3, INSRR, PDZK1IP1, PTPRT, BTG2, TLR1, CELA2A, GPR6, KLK10, BEX4, PRLH, TENT4A, IFT56, H1-2, OPTN, SCN3B, EFCC1,
GADD45A, JHY, DYNC2H1, REM1, GRPR, USP29, CD86, AMPD1, RAPGEF3, MYH4, CCL2, CARD14, DIPK1A, ACTL6B, VAV1, KRT83, LPCAT4, PLCH2, PRKAG2, S1PR5, DNAH2, RND3, TMEM120B, ZNG1A, ELMO1,
FGFBP1, FBXL7, VIM, TYW2, MYO15A, ADGRF1, USB1, IL15RA, INS, CKMT1A, OPN1MW3, ABL2, CDC42EP3, THAP10, GRAMD1C, CD24, OPRD1, CDK20, NME5, MINDY1, TREM2, P4HA2, PDYN, HTR6, CD300C,
CMAS, TDRD12, GABRP, LIF, EHD4, CXXC4, KIF1A, CRYBB1, MFSD6, TMEM184B, TRIM39-RPP21, GJA5, SCGB1D2, CDH22, GPR27, COQ8B, GHSR, IFT57, UTP25, KIAA0513, RNF25, S100A11, HSD17B1, IFI16, ZNF34,
PKIA, AIPL1, MSI1, POU3F3, COPS6, FGF23, CCDC33, GUCY2F, OTUB2, RAB6B, PRDM9, RIN2, NKX2-5, BTBD8, DNASE1L1, PPP2R3A, SYN2, KRT14, TTC9, ACVRL1, HESX1, INHBA, FXYD5, PSTPIP2, IL1RN,
DRD5, IGFBP5, CLPS, RIPK4, CNGA1, BCAT2, TUBA4B, CAMKV, KLK6, DNAH6, ADAM11, CSRNP3, SCARF1, TIAM1, GPR162, REEP2, GPR87, NT5DC3, ATP6V0D1, KCNJ4, ENTPD3, GRIN2B, PDE4A, PTAFR, HYI,
OXTR, CLBA1, JMJD4, SLC27A3, TACR2, RGS4, TRIM46, HSPB3, CCDC181, FILIP1L, UBQLN2, CSRNP2, HDGFL3, NOS1AP, CRABP1, BDKRB2, PADI4, SH3TC2, LINC02210-CRHR1, POPDC3, ENAH, NFIX, PMAIP1, ARF3, ST8SIA2,
GABRA4, VGLL1, PARD6A, RAB33A, NPFFR1, RIMBP2, FCHO1, LALBA, CLEC5A, EPHA2, DNAJA3, STXBP5L, ULBP2, OR3A3, CCDC87, PTGER2, GBX2, B3GALT2, ARMCX2, SLC34A1, LYZL6, KHDC1L, EPHB2, HSF4, ZFP36,
SLC22A2, E4F1, IL23A, MEIS2, C2CD2, ZNF93, KCNH1, KERA, TLR8, WLS, ADAM30, HCK, MMP27, RTL8C, RUSC2, MOGAT3, PPP1R14D, CRMP1, GCG, MAP3K7CL, UNC13A, SSTR3, EVC, PGM5, FCGR3B,
SLC28A3, CHN1, CYBB, CKMT2, KRT15, ADCYAP1, STARD5, TBXA2R, DOT1L, GRM5, G6PC2, TAF5L, TMSB15C, H2BC17, WDTC1, TMEM143, ANXA1, TP53I3, FPR1, TRIM68, SYP, PHEX, HEYL, EHD2, MMP10,
CD200R1, KCNK13, INHBB, PARP8, KIAA1614, SV2A, DRP2, DACH1, HSPB1, EIF3G, ZNF79, B3GALT5, WNT5B, DSG3, ST7L, OR3A1, KIR2DL4, UCHL3, HDHD5, INA, FRRS1L, H4C7, GNAT1, FMNL1, SLC1A7,
DNAAF11, PMFBP1, NBEA, TSKS, PPIL6, IL17RA, BNC1, KCNMA1, PLD3, SIX3, POLR1D, CASQ1, TNFRSF8, TWIST1, DOC2A, NOTCH1, CCR8, KIR2DS2, UBE2Q1, NOL4, GATA1, PRRG3, CHD6, SPATA7, EML1,
CTRC, PRSS12, ATRNL1, ANKRD6, LILRB2, PRR36, WWC1, EFNA3, GPR137, KLK15, SPIN2A, CYB561, SLC75A1, LOC124900388, CALML3, CLDN4, ASXL3, RSPH14, HCN4, LOC102725023, PLA2G2F, AMH, CA5B, BICDL1, SPOCK3,
RASA2, CPLANE2, SLC11A1, QSOX1, ZNF239, SLC30A4, FSHR, EML2, STYK1, OTUB1, CLK3, OR7A10, CUZD1, TAB1, COL5A2, CHST1, SMPDL3B, SCGB2A1, GPR63, POM121L2, RGL2, IRF5, CUTA, SEMA7A, ARHGEF28,
RIPOR2, ANXA8L1, DYRK4, PRAMEF13, SCGB2A2, DAPP1, KLHL12, BUB1B, ROBO3, GNA15, MYF5, BSN, APOBEC3G, IL20RA, MAPK11, PDE1B, MYH2, TRIM22, AGK, AJAP1, LOC124906280, TEF, GTF2F1, C5AR2, PLPPR4,
ANO2, LRTM1, HCFC1R1, ARRB2, VDR, TMEM8B, DGKQ, EPN3, FAT2, TRIM11, CALCR, DRC11, CDK3, SAGE1, TRAPPC6A, PGAP4, GTPBP2, LY6G6C, TAS2R3, FPR2, PCDHA10, AP3M2, POU6F2, KIR3DL1, TMSB4X,
FST, KCNS3, APBA2, HRH3, EFNB3, RGS16, GALNT14, ST8SIA3, HTR1E, SLC34A2, MMP24OS, AKT3, CTSD, NXF3, ILF2, FGF9, H2AP, EHD3, UCHL1, EPHA7, WDR3, PRSS3, DUSP11, NGF, FZD2,
CCRL2, SLC9A2, BSCL2, PSG11, SSX1, ELAVL4, CFAP69, OR2F1, NPHP1, AKAP5, CCNA1, FBXO41, LRRN2, AICDA, PPL, EFNA5, PROP1, KIR2DS4, CHRNG, CLCA4, PTGS2, NR1H2, MAPKBP1, MAPRE3, CD37,
HTATIP2, DOP1B, INSM1, YKT6, INHA, TMEM53, MYO1F, DRC9, MSTN, CRYGA, KCNQ2, CHRM2, EMX1, PPP1R10, GRIN2A, ROGDI, BRME1, FRMD1, TIMP2, CPA1, TAGLN2, GJA3, TREH, CLDN11, RGS9BP,
MDH2, AMHR2, NEBL, MOB3B, EFR3B, HABP2, ADAMTS1, ZNF257, CTBP2, NPY4R2, SLC15A3, ASCL3, UGT2A1, PTK6, SHOX, CTRB2, CRCP, ARMCX4, TBX6, BASP1, GHRHR, DCX, PCDHGA5, TERT, SAMD9,
TRIM21, NFATC4, DCN, SNX7, ASIC4, THRB, ADAMTS12, CLEC10A, RCVRN, PRR16, ZNF365, KLHL4, TRIM2, GNAT2, TRPV5, IL22, TULP2, GSPT2, CDK5R2, SNAI2, EVPL, PRMT8, SLITRK2, MYBL1, FGF22,
BRS3, SIGLEC15, SPSB1, CAPN9, TIPARP, GPR68, BHLHE41, SEC14L5, SLC27A6, MCHR1, KCNN3, SORCS3, AP3B2, HTR2C, DHRS7, ABLIM3, DTX3, PFKFB3, BAD, DGKA, HPCA, IL33R, LOC100652777, CYP11B1, PDE12,
CELA3B, GALNT8, TMEM35A, CSN1S1, MAGEC3, RAI2, H2BC9, DYNLT1, G0S2, IFT70A, AGTR2, CDKL5, PADI3, SH3BGRL, KCNMB4, XK, FCER1A, FGF3, RAB11A, TSPAN2, KRT6A, IL36A, FIG4, CASS4, ICA1,
FKBPL, IL1RAPL2, RPUSD2, NRDE2, CCDC71, BUB1B-PAK6, RSPH6A, DDX41, SYT1, SPEF1, STYXL1, TPSAB1, ARHGAP9, IL10, LDAF1, PPFIA4, AHDC1, GDAP2, CYTH4, KCNB1, LIN7B, TGM3, MAP4K2, PPM1F, PLK2,
TRPC4, ANKRD2, B3GALT4, SLC22A17, TRIM29, ZC3H12A, MRTFA, CALB2, EFHC2, RYR2, FGFR2, SLC49A3, FCGR2A, SH2B3, MYBPC2, SHB, CYP11A1, MNDA, MEST, SLN, INPP5K, NPAP1, PPBP, S100A5, DRD1,
WDR47, PAX8, DUSP21, TFAP2A, LRRC14, TCEA2, MBD1, PTPN7, RTP4, OR2H1, ARMC7, PAOX, DGKI, DTX2, SLC16A2, IRS4, MEF2C, SYBU, SPI1, GLT8D2, AGAP2, KCNJ5, RADX, BMP10, NPR1

Decreased expression (1000):
RPS4Y1 APOH ALDH1A1 APOA2 S100P SLC5A6 ETFB NFIL3 PLK1 APOB MCM3 ADI1 AHSG EZH2 ITIH2 CEBPA A2M RHOB CCNA2 AGMAT MTTP NCOA4 PROS1 FASTKD5 C5
PCBD1 ABCC2 MCUR1 SEC23A LBR PECR ANKRD10 HERPUD1 B4GAT1 PLAC8 AKT1 TPX2 CASP7 APOA1 ABCG5 PEBP1 GCSH FBF1 CRLF1 GPC3 APOC3 PROM1 HPD GMDS RNASE7
SERPIND1 SNX5 COL9A3 AMBP MRPS2 IQGAP2 CPB2 ASPSCR1 SLC17A9 TBP POLA1 SLC43A1 SERPINC1 HMGA2 CHPT1 RPS6KA3 MCM5 NNT VCP SREK1 IBTK MBNL3 CSE1L FABP1 SLC25A13
CHD1 ORM2 MGST2 VAT1 TARBP1 CYP27A1 TOP2A A1CF ELOVL2 SERPINA7 LYZ NQO2 ASGR1 NCK2 DDX5 COMMD3-BMI1 HSPA5 TIMM13 PIPOX USP8 PSMG1 IGFBP1 PLIN2 KIF20A KDM3A
PM20D1 CAPN7 CEP43 USP1 BCLAF1 HMOX1 RNASE4 ARL5A TFB1M NELFB ODAM MAGED1 REV3L PDE3B PUM2 CNPY2 RBM39 EML4 SEC24A DBF4 CDK4 RSAD1 RPS15A ASGR2 ATAD2B
MTO1 SULT1A2 SEC16A CNNM3 NFKBIA PRPF39 VIL1 MRGBP FTL CD320 APOM ZBTB24 DHFR ERLIN1 GINS2 ACY1 BST2 PTCD3 CD99 MBL2 NME4 C4BPB ZNF518A RBP4 PJA2
PYCR1 RHOH OSBPL9 ANP32B ERBB3 SULT2A1 RBM14-RBM4 SNX24 GOLPH3 NPR2 RETSAT ARL6IP1 IDE MCM10 ARGLU1 GUF1 GAS2 SKIC2 GYG2 MSL2 YTHDC1 AK4 CHKA HMMR HLF
THAP11 TF SERPINF2 EPB41L2 TRPC4AP DONSON PCYT2 KIF1B IKZF5 FOXRED2 DUSP9 PIEZO2 TM9SF3 S100B DHRS11 DHX29 AKR1D1 NEMF DOLPP1 SCAF8 AUH HACD2 IST1 HAPSTR1 APOC1
DYNC1H1 MZT2B GRSF1 DCP2 RPN2 EIF5 PHKB KRT10 RIOK2 ZDHHC6 ARID4A RAB4A TMX1 PRKCZ ATP6V0E2 TMEM135 BLMH SNX6 AFG3L2 TYR NUP160 PREB ORM1 SLC47A1 EHBP1
SERPINA10 GGNBP2 LANCL1 TXNDC5 KAT7 SPC25 RBBP6 ALDH18A1 NCOA3 INPP5F COQ2 CRYL1 FBXO5 MLANA ENOPH1 CPVL CPNE2 ATMIN SIAH2 HNRNPDL STX17 TRIM28 GSTT1 WAPL F7
SOAT2 FXN FBXO7 TMEM214 DNMT3B CHUK SH3D19 SLC35H1 ZBTB11 FABP5 AURKA UGGT1 CLCN5 SEC31A ENDOG CENPN AKIRIN1 SSUH2 U2SURP CCNB2 PRC1 CENPA FCHSD2 PGC P4HB
ZBTB35 MRPS7 PIP5K1B IGF2 SLC37A4 PLOD1 ZFYVE16 BLTP3B FAM8A1 DAZAP1 YIF1A STMN1 CTSH SBNO1 TTC28 TTC31 RELN CDC6 MARCHF7 RAB20 DLGAP5 EDF1 FLVCR2 ATP7B NHERF1
SIAH1 CALR TIA1 SUPT16H NUP43 MRPL12 SHCBP1 CDCA3 HACD1 ZCCHC8 NR0B2 GRB14 GAA SLC25A2 C2CD5 ABCF3 ANAPC1 SLC2A2 NDUFC1 POLG2 GJB1 CEP85 TM4SF5 GIPC2 SLC22A3
ANKRD44 USP7 RMI1 HNMT SERINC5 THUMPD1 DNAJC10 GALE RNF38 CA5A MAPK6 PYGL SAC3D1 HEATR3 ALDH4A1 CEP76 MPC1 ARFGAP2 ACSS3 TENT5C HNRNPK NUBPL PAICS USP24 XPO1
SIGMAR1 CMC2 JARID2 EIF1AY CCL16 TESC SAA4 MTPAP SSR1 HSDL2 ZMYND11 NUP133 TTK NPC1L1 NEK4 ZC3H7A SLC30A10 TUBD1 PFAS NSMCE4A OIP5 RBM10 ZNF189 LARP4 PCMTD2
RGN PCK2 AP5S1 CDK6 NAE1 ITIH3 ADH5 ACADS PNN ECHDC1 ASDURF DCPH1 GCFC2 RNF144A TSPAN3 GPER1 FAM169A GPATCH8 DCUN1D1 DDX3Y TRIM24 CNDP2 CD164 SCML1 ABCB6
AZIN2 VWA1 DDX46 KIF5B MAGT1 HADHB MRPL23 NAP1L4 SLC39A6 SRSF6 KDM5D GCNT1 USF2 TUBB4B PHGDH TBC1D4 NUP210 NFE2L2 SORD PRPSAP1 CFI CAMKMT LCAT FAM20B DNAJC9
RPH3A TMED7 MAOB PCYOX1 HSPE1 AIMP1 ASAH1 ORC6 DUS1L GRHPR HEBP1 IMPA2 GCH1 RBM6 SIRAL2 OTUD3 CDC20 FER GLDC ASXL1 GOLGA6L9 UCKL1 TMF1 NDUFB1 ENTR1
PAH TIMELESS RANBP2 ANKRD40 MDN1 ITCH CSTF3 ZNF443 PHACTR2 SPTBN1 NUP54 FIP1L1 TBCA CHMP1A HSPD1 TNIP1 UQCC1 FKBP3 PMF1-BGLAP SEPHS2 LLGL2 PHOSPHO2-KLHL23 LASP1 FLT3 PDIA4
NIPSNAP1 MAGED4B SLC31A1 PTBP1 CDKN3 CLTA UBP1 HELZ RHBG HINT1 CUTC ZWILCH ABCC6 ALG9 SEC13 ANKRD17 HJURP TRIM26 RBM15 MEX3C EXOSC8 WDR33 COCH PNPLA3 CNRIP1
ACSL3 SPTAN1 CCDC59 UTP20 CAND1 CRYZ ICE2 CCDC85C RMND5A BLM TRAPPC2L CARMIL1 LOC128031832 MELK UQCR10 PIGB KDELR2 TLE3 STAT3 LIME1 PPM1D RBM4 BCL7B UBB ZNF556
MAT1A NISCH TENT2 SAE1 ABCA5 ROCK2 MATN3 CLOCK MTUS1 AGXT DHCR7 PDIA5 SPTSSA MSX1 POLR1A FGG NPIPB5 PALB2 CEBPZ LYRM1 BCAS3 MRPL46 RSU1 MZT2A KANSL1
PIP4K2A TM9SF2 KRR1 APOE RPL35 ADH6 MAP4K4 PDS5A SRSF3 ATG9A LIN7A MCCC2 SNRNP25 XRCC5 DMXL1 ZNF587B ASCC3 NCBP3 SRSF7 DNAJC15 MTCH2 SLC27A2 EHHADH UBE4B CLTC
COX5A CRTC3 TMEM33 SLC35F5 SLC7A6 CAPNS1 VPS54 PRP4K ABCG2 NCOA6 INPP5A TRMO GID8 SERPINA3 TEFM CSTF1 SLC25A36 PDZK1 ARFGEF2 KANK1 ARID3A SPPL2A PSME2 MARF1 TMEM38B
WDR6 RETREG3 SEPHS1 MOCS2 GEMIN2 CIDEB SERPINA4 CDR2 HNRNPA3 GATA4 TASP1 AVPI1 UNKL GK PARN DCXR ABCE1 BRD3 TGFBR2 RBM7 LYSET YTHDF3 ASF1B PPP4R3B BMPR1A
SLC35D2 RPS6KB1 MAP4K3 TCERG1 SLC27A5 PCBP4 SS18L1 NUBP2 WDR43 EMC8 SMIM10L1 COASY GMPPA PPP2R3C POP5 TIPIN FBXL4 QPRT SEC61B BHMT2 REXO4 WAC RPS26 CARM1 VDAC2
BIRC5 ECHS1 ETNK1 RTRAF RPS27 FRS2 LRPPRC ACO1 C1QTNF3 CIDEC RALY HHEX TLCD3A PPM1H YTHDC2 UGT2A3 SERBP1 IRF8 ZNF652 PLCB3 CDHR2 CLK4 ELF2 MTMR4 RPS3A
SNX2 KMT5B MEP1A NAGPA NARS2 TSPAN8 PSMB1 SRSF2 PTGES3 SRSF10 H2AZ2 LOC112694756 EIF4EBP1 METTL8 DIXDC1 HNRNPR SCAND1 GNA11 DCTN5 GFPT1 MRS2 CEP350 FOXJ3 DMAC2L CETP
TUBG1 BTBD3 RNF114 REST KHK MED23 PIK3C2A MAPKAP1 ZMPSTE24 HMG20A IFNGR1 ISCU PIK3R4 PPM1A TMEM267 ASF1A RPL18A SECISBP2 CPNE1 ASXL2 CNOT9 SLC67A2 DCK STRN3 MPHOSPH9
LRP5 ATP5MC3 PAQR3 PIR TNFAIP3 ZFX NT5C P3H1 CENPM FPGS CCNT2 ATOX1 LAIR2 ADGRG6 SRP72 PDCD2 THOC2 RPS12 SMCHD1 PAXBP1 CASC3 CLPX SLC25A10 SHTN1 ABCB4
ELOVL6 PIGO MDC1 SMPD4 SLCO2B1 LIN7C KIN ALG6 CDC23 NAALAD2 IL6ST DHRS2 ZNF134 PAXIP1 RANBP9 SFPQ DAG1 HADHA GLT8D1 OXSM SPOUT1 KRABD4 STAM YTHDF2 RPL12
TLK2 TSTD2 RAB33B PTS CES1 SRPRB RNF220 LIPT1 SLC19A2 BTN3A2 DENND5A FBXO11 MRPL19 SNX4 ANG UVRAG ACSL1 AKR1A1 RPS13 SETD1B TULP4 RNMT DDX19A SAR1B MRPS27
MTARC1 FOXA2 DECR1 APMAP SFXN1 CST3 DECR2 ERP29 SMG8 BZW1 EMID1 SMARCD2 CDCA4 TUBB2A SLC23A1 CENPC ZSCAN5A FGA GALK1 LGR4 CS UBE4A SKIC3 MCM9 COX4I1
URM1 NDUFB6 DSN1 EWSR1 MED13L SELL KPNA3 SORL1 MTHFD1 SH3BP4 BAG2 GTF2H2C RBM12 STOM AP3B1 HSP90AA1 MAP3K1 MYO5C MTIF2 RPRD2 DYNLL1 IL17RB CDK2 SRP54 UAP1L1
YEATS4 SETD5 WDR82 HIBCH SLC39A14 HDDC2 TENT5A SMC5 METTL9 TSFM TMT1A KDM1A RPS8 MARCKSL1 DMAC2 IPO5 MKI67 SLC25A46 CNOT2 AOC3 KYNU NANS GRB2 RCC1L LRBA
SHMT2 LMAN2L RPL37 PTGDS ATAD2 CENPX GSTO1 HPR SLC22A5 CPSF6 PSMA3 POLE ASH2L CDC25C MYBL2 LRRC61 MATR3 HNRNPD RPS27A BAG4 HAUS4 RWDD3 HSP90B1 RPL13A RMND1
UQCRC1 RDH14 CYP20A1 CHEK1 PRKAB2 TMEM131L STX16 MTG1 ECI2 SPAST GPM6B PLAGL2 POGLUT2 SEH1L COX15 RPL27A PLP1 YME1L1 SLC35A5 TRA2B ELAVL1 LRRC20 SON FUBP3 MGAT4A
ANAPC10 ANAPC5 CHD1L USP48 MYLK PIK3R1 MTR DTWD1 SIVA1 RPL18 C1GALT1 FAM53C SPTLC1 AKR7A2 SPDL1 RCOR3 HSD17B12 FRG1 PPP6C RRN3 CDIPT CTPS2 EIF4E SLC2A4RG PARP4
ALDH9A1 SND1 ARHGAP12 CCT7 APPL1 FZD5 LPP HMGB1 DHRS4 PHB2 FAM184A IARS2 GGH TIMM10B PDHA1 SLC25A6 SUMF2 PHLPP1 SLC30A5 NR1I2 FOXN2 B4GALT4 ATP5F1B TSPAN6 CHL1
RPS29 STAU1 TUBGCP5 CLINT1 CNIH1 AP1AR EAPP STRADA HSF2 YTHDF1 PPT2 LOC128125822 NOP56 SLC19A1 UBIAD1 UNG AGTPBP1 GTF3C3 TMEM260 SERPINF1 MBIP SMPDL3A PHF10 PRMT3 RALGAPA1

Gene set: CRCGN015_HEPG2_48H:P13
uracil mustard 101.42 um perturbation at 48 h in HEPG2 (Carcinogenome)
